Gene set: Elucidate Function Rorc Rorgamma GSE74981 2
Species: Homo sapiens
Database: Enrichr library RNAseq Automatic GEO Signatures Human
Study: GSE74981
Set type: genes differentially expressed between conditions of a GEO RNA-seq study

Up-regulated or higher (250):
ACSL4 ADAMTS1 AKAP12 ALAS1 ALCAM ANKRD13A ANXA2 ANXA3 ANXA5 AP1M1 APLP2 ARF4 ARHGAP29 ARHGDIB ARHGEF18 ARHGEF28 ASPH ASXL1 ATP1B1 AXL B2M BASP1 BCAR3 BCAT1 BCL2L1
BIRC2 BIRC3 BMAL2 C12orf75 CALR CALU CAPG CAPN2 CAPRIN2 CAST CAVIN1 CCDC50 CCDC69 CD44 CD59 CDC27 CDC6 CDCA7L CEP170 CERK CHML CHST11 CKAP4 CLDN12 CLIC4
CNP COL8A1 COLGALT1 CORO1C COTL1 CRIM1 CTNNAL1 CTSC DCBLD2 DDX10 DDX39A DDX52 DEGS1 DESI2 DHX30 DKK1 DNAJC7 DNMBP DNTTIP2 DUSP4 DUSP5 DUSP6 E2F7 EBNA1BP2 ECI2
EIF3F ELK3 ENC1 ENO1 ENPP1 EPHA2 ERRFI1 ETS1 EXT1 F2RL1 F3 FADS1 FADS2 FARSA FBXO28 FERMT2 FRMD6 FTL GAS6 GBE1 GCLM GCNT1 GCNT2 GLIPR1 GLTP
GNG12 GOLM1 GPAT3 GPRC5A GPX8 HEXIM1 HLA-A HMGA1 HPCAL1 HSPA4 IER3 IGFBP4 IKBIP IL6ST IMPDH2 IPO5 ITGA2 ITGA3 ITGA5 ITGA6 ITGB1 ITPRID2 JAG1 KIF5B KIFC3
KLF6 KRI1 KTN1 LAMB3 LAMC1 LASP1 LBR LDHA LGALS1 LGALS3BP LIMA1 LIMCH1 LMO7 MAP4K4 MAP7D3 MAPKAPK3 MECOM MICAL2 MPRIP MSN MTCL1 MTMR2 NAMPT NAP1L1 NCAPG
NCEH1 NEDD4L NFE2L3 NIBAN2 NMT1 NOC3L NOL6 NOP56 NR3C1 NRP1 NT5E NUP88 ODC1 PAM PAPSS2 PDLIM5 PFN1 PGM1 PHC2 PHLDA1 PKN1 PLEC PLP2 PLRG1 PLS3
PNPLA6 PODXL POFUT1 POGLUT3 POLR3G PPP1R18 PRNP PSMD2 PSME3 PYGL QSOX1 RAB8B RAI14 RBFOX2 RCN1 RDX RGMB RIC8A RIGI RIN2 RORC RPL7L1 RRP7A RTN4 SDCBP
SEPTIN11 SH2B3 SH3GLB1 SLC16A3 SLC20A1 SLC26A2 SLC35F2 SLC39A14 SLC7A11 SMURF2 SNAPC1 SOAT1 SP100 SPATS2L SPRED1 SPTBN1 SRI SRPK1 SWAP70 SYNJ2 TAOK3 TAP2 TGFBR2 TIMP1 TIMP2
TIMP3 TIPARP TLN1 TM4SF1 TMEM123 TNFRSF10B TPM4 TRAM2 TRIP10 TRMT1 TSR1 TTC38 TUBB6 TXNDC5 TXNRD1 UACA UAP1 UNC13D VCL VIM WDR1 WLS YAP1 ZNF185 ZW10

Down-regulated or lower (250):
ABAT, ADCY6, AGR2, AIF1L, AKT1, ANK3, AP000769.1, AP1M2, APPBP2, ARF3, ARFGEF3, ARID2, ASMTL, ASS1, ATP6AP1, ATP9A, ATXN7L3B, AVL9, BAMBI, BCAS3, BLVRB, BPTF, BRI3BP, BRIP1, BRWD1,
C6orf141, CA12, CBX5, CD24, CDH1, CEP15, CHD6, CLDN4, CLU, CMTM4, COL12A1, COL18A1, COX6C, CREB3L4, CSDE1, CTPS2, CXXC5, CYB561, DAZAP2, DBNDD1, DCLRE1B, DCPH1, DDR1, DGKE, DGKH,
DHTKD1, DLC1, DLG3, DNAJC22, DNASE1, DNPEP, DSP, DUXAP9, EEF1A2, EEF2, EEIG1, EEIG2, EFR3B, ELAPOR1, ELF1, ELOVL7, EMP2, EPB41L5, EPCAM, ERBB3, ERMP1, ESRP2, EVL, F11R, FAM234B,
FDFT1, FKBP4, FOXA1, FREM2, FRS2, G6PD, GAN, GSE1, GSR, GSTM3, GTF2I, GTF2IP4, H1-10, H2AJ, HEATR6, HID1, HIPK1, HOOK1, HSPA1A, HSPB1, IDH2, IFT140, IGSF3, INTS2, ISOC1,
JUP, KBTBD7, KCNK6, KDM5B, KIF16B, KITLG, KLHL36, KMT2C, KRT18, KRT19, KRT8, KYNU, LITAF, LLGL2, LONRF2, LRATD2, LRRC1, LY6E, MAL2, MARCHF6, MARVELD2, MAZ, MCCC2, MED13, METRN,
METRNL, MGAT4A, MLPH, MMP16, MPP7, MRTFB, MSI2, MYB, MYO1D, MYO5C, NADSYN1, NCAM2, NCOA2, NCOA3, NEBL, NHERF1, NINJ1, NIPSNAP1, NMD3, NPDC1, NPEPL1, NPY1R, NRIP1, NUP210, PARD6B,
PATJ, PBX1, PDK3, PDXDC1, PDXK, PDZK1, PFDN4, PFKL, PIK3R1, PIK3R3, PKIB, PLEKHF2, PLXDC2, PPM1D, PPM1H, PRLR, PRMT6, PSMD6, PTGFRN, PTPA, PTPRK, RAB31, RAB3D, RAD51C, RHOB,
RHOBTB3, RMND5B, RNF139, RPS2, RPS6KB1, SCAF11, SCD, SELENBP1, SEMA3C, SEMA3F, SERINC5, SETDB1, SH3BP5, SH3GLB2, SHTN1, SKIL, SLC11A2, SLC25A6, SLC38A1, SLC39A6, SLC7A2, SMARCD2, SMIM14, SPDEF, SPINT2,
SQLE, SSBP2, STARD10, STRBP, SYDE2, SYNE2, SYTL2, TACSTD2, TBC1D16, TBC1D5, TBC1D9, TBL1X, TC2N, TET2, TFAP2C, THOC7, THSD4, TIAM1, TMEM132A, TMEM150C, TMEM64, TNK2, TOB1, TPBG, TPD52L1,
TPT1, TRIM33, TRIM37, TRPM7, TRPS1, TSEN54, TSKU, TSPAN13, TSTD1, TTF2, TUBD1, UBL3, USP32, USP8, WASHC5, XBP1, ZBTB37, ZFP62, ZMYM2, ZMYND8, ZNF217, ZNF525, ZNF652, ZNF736, ZNF91
